Organism: Homo sapiens
Source: Enrichr library LINCS L1000 Chem Pert
Set type: genes differentially expressed after treatment with a drug or compound
Resource: https://clue.io/

Up-regulated or higher (108):
NOS3, RAD50, NRCAM, C11orf71, ENTREP3, UBE2C, RETSAT, AOX1, CCT8, MAP3K7, NABP1, ARSD, FOXC2, RFX1, PRCP, AK2, ADH5, CEP76, ATP2C1, EGFR, CAPG, GPR22, GRIK1, DDX31, CAV2,
ABI2, HDC, CDH3, LAP3, HEMK1, CYP2E1, MLNR, BCR, AKR1B1, CLDN7, EN1, NPC1, KDM3A, CCL25, HOMER2, PATJ, CACNG5, EZH2, REEP5, PHKB, GTF3C5, DLGAP2, C5, COPZ2, PTMA,
MPC2, CACNG4, CASP1, HDAC6, XK, CHD8, TBC1D1, SOD2, HNRNPAB, PRAF2, DDX28, SYK, DGCR11, CD24, AQP1, HSPH1, APOC1, PTK2B, TAF4, CCNC, MELK, XPNPEP2, ZNF862, HNF4G, ATP2B1,
JPT2, INPP5B, FSCN1, MNAT1, ZNF83, PTGDR, ADRA2B, FBXL12, ARHGAP33, GPC4, EDEM3, ARHGAP35, DICER1, ATP5F1D, ALX3, GUCA1A, SPINK2, CA4, ANP32A, CD44, INHBE, EDEM1, DKK3, EMC7, ARID5B,
CUL4B, ASRGL1, TRIM13, HLF, ZNF821, DMP1, CAV1, ENDOU

Down-regulated or lower (31):
ADAMTS2, CCL22, ACOT7, OXCT1, EGFR, AHCYL2, GYG2, ELK4, ASGR2, TGFBR2, DRAM1, ASB8, ZYX, CDK6, CASP2, AMZ2, CDK16, GCAT, OGDH, DUSP4, AOAH, KDELR2, IGFALS, NFIB, ZSCAN16,
CAPN1, C2, IGF2R, ADCK2, ADCY2, COPE

Gene list: CPC007 A549 6H-ncgc00188531-01-10.0
